Organism: Homo sapiens
Source: Harmonizome dataset CMAP Signatures of Differentially Expressed Genes for Small Molecules
Set type: small molecule perturbation
Association: gene-small molecule associations by differential expression of gene following small molecule perturbation
Measurement: gene expression by microarray

Increased expression (100):
- PADI1 (peptidyl arginine deiminase 1)
- FGD1 (FYVE, RhoGEF and PH domain containing 1)
- SAPCD1 (suppressor APC domain containing 1)
- TARP (TCR gamma alternate reading frame protein)
- PPFIBP1 (PPFIB scaffold protein 1)
- PLSCR3 (phospholipid scramblase 3)
- SGSM2 (small G protein signaling modulator 2)
- GPC4 (glypican 4)
- VEGFA (vascular endothelial growth factor A)
- MAN2C1 (mannosidase alpha class 2C member 1)
- STC1 (stanniocalcin 1)
- CNKSR1 (connector enhancer of kinase suppressor of Ras 1)
- KDELR3 (KDEL endoplasmic reticulum protein retention receptor 3)
- TRPC1 (transient receptor potential cation channel subfamily C member 1)
- SFTPB (surfactant protein B)
- IFT140 (intraflagellar transport 140)
- CD6 (CD6 molecule)
- SLC25A21 (solute carrier family 25 member 21)
- ZNF862 (zinc finger protein 862)
- NUP214 (nucleoporin 214)
- BMP5 (bone morphogenetic protein 5)
- ALS2CL (ALS2 C-terminal like)
- PTCRA (pre T cell antigen receptor alpha)
- THNSL2 (threonine synthase like 2)
- SUGP1 (SURP and G-patch domain containing 1)
- DTX2P1-UPK3BP1-PMS2P11 (DTX2P1-UPK3BP1-PMS2P11 readthrough, transcribed pseudogene)
- SLC25A23 (solute carrier family 25 member 23)
- TCP11L1 (t-complex 11 like 1)
- CNGA1 (cyclic nucleotide gated channel subunit alpha 1)
- RAD51D (RAD51 paralog D)
- RPS6KA4 (ribosomal protein S6 kinase A4)
- H2BC4 (H2B clustered histone 4)
- ZNF76 (zinc finger protein 76)
- RDH11 (retinol dehydrogenase 11)
- TSPYL2 (TSPY like 2)
- RCHY1 (ring finger and CHY zinc finger domain containing 1)
- RAB3IL1 (RAB3A interacting protein like 1)
- RIMS3 (regulating synaptic membrane exocytosis 3)
- RAB40AL (RAB40A like)
- CYP1A2 (cytochrome P450 family 1 subfamily A member 2)
- TTLL3 (tubulin tyrosine ligase like 3)
- WDR25 (WD repeat domain 25)
- OR7E47P (olfactory receptor family 7 subfamily E member 47 pseudogene)
- PLAAT2 (phospholipase A and acyltransferase 2)
- SH3BP2 (SH3 domain binding protein 2)
- MGC12488
- BCL6 (BCL6 transcription repressor)
- F11R (F11 receptor)
- ACVR1B (activin A receptor type 1B)
- GBP2 (guanylate binding protein 2)
- LRRFIP1 (LRR binding FLII interacting protein 1)
- JAG1 (jagged canonical Notch ligand 1)
- ETNK2 (ethanolamine kinase 2)
- CLUHP3 (CLUH pseudogene 3)
- PNMA8A (PNMA family member 8A)
- DOHH (deoxyhypusine hydroxylase)
- KBTBD11 (kelch repeat and BTB domain containing 11)
- PLEKHM2 (pleckstrin homology and RUN domain containing M2)
- TAF9B (TATA-box binding protein associated factor 9b)
- PTK6 (protein tyrosine kinase 6)
- HOXC10 (homeobox C10)
- STMN3 (stathmin 3)
- ATOSB (atos homolog B)
- ZFP36L2 (ZFP36 like 2 zinc finger CCCH-type)
- CUL9 (cullin 9)
- TTC28 (tetratricopeptide repeat domain 28)
- MSR1 (macrophage scavenger receptor 1)
- GJA9 (gap junction protein alpha 9)
- SERPINB9 (serpin family B member 9)
- SIDT2 (SID1 transmembrane family member 2)
- ALOX15 (arachidonate 15-lipoxygenase)
- RAD51B (RAD51 paralog B)
- SOAT2 (sterol O-acyltransferase 2)
- HMGN5 (high mobility group nucleosome binding domain 5)
- PDE4DIP (phosphodiesterase 4D interacting protein)
- PPARD (peroxisome proliferator activated receptor delta)
- JAK2 (Janus kinase 2)
- PDE12 (phosphodiesterase 12)
- NME5 (NME/NM23 family member 5)
- SEMA4G (semaphorin 4G)
- MICAL3 (microtubule associated monooxygenase, calponin and LIM domain containing 3)
- DIMT1 (DIM1 rRNA methyltransferase and ribosome maturation factor)
- BICD1 (BICD cargo adaptor 1)
- LUZP1 (leucine zipper protein 1)
- PPP1R15A (protein phosphatase 1 regulatory subunit 15A)
- BMP2K (BMP2 inducible kinase)
- LYRM9 (LYR motif containing 9)
- ARHGAP33 (Rho GTPase activating protein 33)
- GABBR2 (gamma-aminobutyric acid type B receptor subunit 2)
- GNAT2 (G protein subunit alpha transducin 2)
- SLC4A8 (solute carrier family 4 member 8)
- JMJD6 (jumonji domain containing 6, arginine demethylase and lysine hydroxylase)
- ARRB1 (arrestin beta 1)
- ZHX3 (zinc fingers and homeoboxes 3)
- ARHGEF11 (Rho guanine nucleotide exchange factor 11)
- DNMT3A (DNA methyltransferase 3 alpha)
- B3GNT3 (UDP-GlcNAc:betaGal beta-1,3-N-acetylglucosaminyltransferase 3)
- FADS3 (fatty acid desaturase 3)
- RSPH14 (radial spoke head 14 homolog)
- ZNF589 (zinc finger protein 589)

Decreased expression (98):
ACSL4, ALOX12P2, ARHGDIB, ARID3B, BAHD1, BBS7, BMP4, C21orf91, CAPG, CAPN15, CD302, CLN6, CORO2A, CRABP1, CRYBB2P1, CTDP1, CUEDC1, CWC25, CYP20A1, DGKE, DYNC2H1, EIF5A2, FBXL6, FKBP8, FOXRED2,
FUZ, GALK1, GCHFR, GCNT1, GDAP1, GNB1L, GUSBP3, HEY2, HIKESHI, HOOK1, HYI, IRF7, ITPKB, ITPKC, LCP1, LOC202181, LRRC61, LYPLA2P1, MAGOHB, MAP3K1, MAP3K6, MDM4, MFSD11, MMACHC, MT1H,
MTG1, MTMR12, MVD, MXD3, MYBBP1A, NDE1, NRGN, NUS1P3, PAQR3, PDZRN3, PIBF1, PIM1, PNPLA6, POLR1HASP, PPM1E, PSTPIP2, RALGPS2, RFTN1, RIGI, RNF2, RPAP2, RPH3AL, SLC20A2, SNORA21, SPRYD7,
STBD1, STK25, STRN, SYT17, TAF4B, TARS2, TEX264, TMA16, TMOD3, TMUB2, TNS2, TRAIP, TRAPPC14, TSPAN1, UBQLN4, ULBP2, USP6NL, VEGFC, WDR4, XYLT2, ZFAND3, ZFTA, ZNF668

Gene set: clozapine-1009
